# Pitavastatin (Calcium)_H4

Organism: Homo sapiens
Source: Harmonizome dataset Tahoe Therapeutics Tahoe 100M Perturbation Atlas
Set type: drug perturbation
Association: gene-drug perturbation associations by differential expression of gene following drug perturbation
Measurement: gene expression by RNA-seq

Pitavastatin (Calcium) perturbation in H4 cell line (Tahoe Therapeutics)

Increased expression (100):
- KCNMA1 (potassium calcium-activated channel subfamily M alpha 1)
- HSP90AB1 (heat shock protein 90 alpha family class B member 1)
- SDK1 (sidekick cell adhesion molecule 1)
- STC1 (stanniocalcin 1)
- MYH9 (myosin heavy chain 9)
- TIMP3 (TIMP metallopeptidase inhibitor 3)
- NDRG1 (N-myc downstream regulated 1)
- GBE1 (1,4-alpha-glucan branching enzyme 1)
- PPP1R15A (protein phosphatase 1 regulatory subunit 15A)
- ATXN1 (ataxin 1)
- TPM3 (tropomyosin 3)
- MSN (moesin)
- ANXA1 (annexin A1)
- PLEC (plectin)
- DLG1 (discs large MAGUK scaffold protein 1)
- RHOA (ras homolog family member A)
- ATP2B4 (ATPase plasma membrane Ca2+ transporting 4)
- CXCL8 (C-X-C motif chemokine ligand 8)
- HSPA8 (heat shock protein family A (Hsp70) member 8)
- INTS6 (integrator complex subunit 6)
- KLF7 (KLF transcription factor 7)
- INHBA (inhibin subunit beta A)
- MAD1L1 (mitotic arrest deficient 1 like 1)
- NFE2L1 (NFE2 like bZIP transcription factor 1)
- GFPT2 (glutamine--fructose-6-phosphate transaminase 2)
- APBB2 (amyloid beta precursor protein binding family B member 2)
- LRRFIP1 (LRR binding FLII interacting protein 1)
- PIEZO1 (piezo type mechanosensitive ion channel component 1 (Er blood group))
- PDLIM5 (PDZ and LIM domain 5)
- RHOB (ras homolog family member B)
- FLNA (filamin A)
- RPL3 (ribosomal protein L3)
- KALRN (kalirin RhoGEF kinase)
- ATP13A3 (ATPase 13A3)
- FEM1C (fem-1 homolog C)
- EHBP1L1 (EH domain binding protein 1 like 1)
- GPRC5A (G protein-coupled receptor class C group 5 member A)
- PYGL (glycogen phosphorylase L)
- AHNAK (AHNAK nucleoprotein)
- FNDC3B (fibronectin type III domain containing 3B)
- PRELID2 (PRELI domain containing 2)
- WDFY2 (WD repeat and FYVE domain containing 2)
- HNRNPA1 (heterogeneous nuclear ribonucleoprotein A1)
- DMTF1 (cyclin D binding myb like transcription factor 1)
- EMP3 (epithelial membrane protein 3 (MAM blood group))
- CEMIP (cell migration inducing hyaluronidase 1)
- MEF2A (myocyte enhancer factor 2A)
- SHOC2 (SHOC2 leucine rich repeat scaffold protein)
- HIVEP2 (HIVEP zinc finger 2)
- KLF6 (KLF transcription factor 6)
- PHF3 (PHD finger protein 3)
- UAP1 (UDP-N-acetylglucosamine pyrophosphorylase 1)
- SORBS2 (sorbin and SH3 domain containing 2)
- ABTB2 (ankyrin repeat and BTB domain containing 2)
- MEAK7 (MTOR associated protein MEAK7)
- ACVR1 (activin A receptor type 1)
- CREB5 (cAMP responsive element binding protein 5)
- VPS13B (vacuolar protein sorting 13 homolog B)
- OGA (O-GlcNAcase)
- TNIP1 (TNFAIP3 interacting protein 1)
- PCBP3 (poly(rC) binding protein 3)
- CD109 (CD109 molecule)
- CNOT12 (CCR4-NOT transcription complex subunit 12)
- DYNC1H1 (dynein cytoplasmic 1 heavy chain 1)
- EEF2 (eukaryotic translation elongation factor 2)
- BTBD9 (BTB domain containing 9)
- SLC35F5 (solute carrier family 35 member F5)
- GLS2 (glutaminase 2)
- DLGAP4 (DLG associated protein 4)
- VCL (vinculin)
- STK10 (serine/threonine kinase 10)
- SNX14 (sorting nexin 14)
- SNX9 (sorting nexin 9)
- ANK2 (ankyrin 2)
- TIAM1 (TIAM Rac1 associated GEF 1)
- TMEM132B (transmembrane protein 132B)
- MAST4 (microtubule associated serine/threonine kinase family member 4)
- RAP1B (RAP1B, member of RAS oncogene family)
- ZNRF1 (zinc and ring finger 1)
- CYLD (CYLD lysine 63 deubiquitinase)
- RNASE1 (ribonuclease A family member 1, pancreatic)
- YWHAZ (tyrosine 3-monooxygenase/tryptophan 5-monooxygenase activation protein zeta)
- C1GALT1 (core 1 synthase, glycoprotein-N-acetylgalactosamine 3-beta-galactosyltransferase 1)
- PJA2 (praja ring finger ubiquitin ligase 2)
- TNNT1 (troponin T1, slow skeletal type)
- PPARD (peroxisome proliferator activated receptor delta)
- MB21D2 (Mab-21 domain containing 2)
- ZSWIM6 (zinc finger SWIM-type containing 6)
- PICALM (phosphatidylinositol binding clathrin assembly protein)
- SCAPER (S-phase cyclin A associated protein in the ER)
- FLNB (filamin B)
- SPTAN1 (spectrin alpha, non-erythrocytic 1)
- TLL2 (tolloid like 2)
- ANO6 (anoctamin 6)
- C1orf21 (chromosome 1 open reading frame 21)
- EXOC6B (exocyst complex component 6B)
- EIF4G1 (eukaryotic translation initiation factor 4 gamma 1)
- SOX5 (SRY-box transcription factor 5)
- ABL1 (ABL proto-oncogene 1, non-receptor tyrosine kinase)
- KDM7A (lysine demethylase 7A)

Decreased expression (100):
- GAPDH (glyceraldehyde-3-phosphate dehydrogenase)
- IGFBP3 (insulin like growth factor binding protein 3)
- COL6A3 (collagen type VI alpha 3 chain)
- HSP90B1 (heat shock protein 90 beta family member 1)
- FN1 (fibronectin 1)
- ZC3HAV1 (zinc finger CCCH-type containing, antiviral 1)
- HLA-B (major histocompatibility complex, class I, B)
- VIM (vimentin)
- SLC7A11 (solute carrier family 7 member 11)
- B2M (beta-2-microglobulin)
- HSPA5 (heat shock protein family A (Hsp70) member 5)
- NALF1 (NALCN channel auxiliary factor 1)
- FTL (ferritin light chain)
- TGFBI (transforming growth factor beta induced)
- MT2A (metallothionein 2A)
- SEMA3A (semaphorin 3A)
- EXT1 (exostosin glycosyltransferase 1)
- TPM4 (tropomyosin 4)
- CANX (calnexin)
- CD44 (CD44 molecule (IN blood group))
- H3-3B (H3.3 histone B)
- IGF2BP3 (insulin like growth factor 2 mRNA binding protein 3)
- MKI67 (marker of proliferation Ki-67)
- LOX (lysyl oxidase)
- LMAN1 (lectin, mannose binding 1)
- CALU (calumenin)
- NLGN1 (neuroligin 1)
- TXNRD1 (thioredoxin reductase 1)
- TMSB10 (thymosin beta 10)
- SMURF2 (SMAD specific E3 ubiquitin protein ligase 2)
- IFIT3 (interferon induced protein with tetratricopeptide repeats 3)
- TPT1 (tumor protein, translationally-controlled 1)
- IGFBP5 (insulin like growth factor binding protein 5)
- PRSS23 (serine protease 23)
- PGK1 (phosphoglycerate kinase 1)
- CYP1B1 (cytochrome P450 family 1 subfamily B member 1)
- KYNU (kynureninase)
- TOP2A (DNA topoisomerase II alpha)
- MDM2 (MDM2 proto-oncogene)
- VDAC1 (voltage dependent anion channel 1)
- PMAIP1 (phorbol-12-myristate-13-acetate-induced protein 1)
- ANKRD28 (ankyrin repeat domain 28)
- RPS6 (ribosomal protein S6)
- OSMR (oncostatin M receptor)
- HLA-A (major histocompatibility complex, class I, A)
- PTK2 (protein tyrosine kinase 2)
- SMC4 (structural maintenance of chromosomes 4)
- GNAS (GNAS complex locus)
- RAB7A (RAB7A, member RAS oncogene family)
- KPNB1 (karyopherin subunit beta 1)
- SH3KBP1 (SH3 domain containing kinase binding protein 1)
- RPS13 (ribosomal protein S13)
- PTPRK (protein tyrosine phosphatase receptor type K)
- ASPM (assembly factor for spindle microtubules)
- HIPK2 (homeodomain interacting protein kinase 2)
- NAMPT (nicotinamide phosphoribosyltransferase)
- P4HA1 (prolyl 4-hydroxylase subunit alpha 1)
- IGF2 (insulin like growth factor 2)
- RNF216 (ring finger protein 216)
- GDF15 (growth differentiation factor 15)
- SEPTIN7 (septin 7)
- PXDN (peroxidasin)
- SPARC (secreted protein acidic and cysteine rich)
- RBPJ (recombination signal binding protein for immunoglobulin kappa J region)
- NUCKS1 (nuclear casein kinase and cyclin dependent kinase substrate 1)
- RTN4 (reticulon 4)
- CBX3 (chromobox 3)
- CENPF (centromere protein F)
- NAV3 (neuron navigator 3)
- PABPC1 (poly(A) binding protein cytoplasmic 1)
- NIPBL (NIPBL cohesin loading factor)
- NPAS2 (neuronal PAS domain protein 2)
- SQSTM1 (sequestosome 1)
- DDX60 (DExD/H-box helicase 60)
- TENM3 (teneurin transmembrane protein 3)
- PARP14 (poly(ADP-ribose) polymerase family member 14)
- COPB1 (coat protein complex I subunit beta 1)
- POTEF (POTE ankyrin domain family member F)
- HSPA9 (heat shock protein family A (Hsp70) member 9)
- TPTE (transmembrane phosphatase with tensin homology)
- JMJD1C (jumonji domain containing 1C)
- ASH1L (ASH1 like histone lysine methyltransferase)
- GLG1 (golgi glycoprotein 1)
- ASPH (aspartate beta-hydroxylase)
- ABL2 (ABL proto-oncogene 2, non-receptor tyrosine kinase)
- TNS3 (tensin 3)
- CD99 (CD99 molecule (Xg blood group))
- SEC31A (SEC31 homolog A, COPII component)
- GCC2 (GRIP and coiled-coil domain containing 2)
- RPS8 (ribosomal protein S8)
- NF1 (neurofibromin 1)
- RPL28 (ribosomal protein L28)
- NOP58 (NOP58 ribonucleoprotein)
- COL5A2 (collagen type V alpha 2 chain)
- HS6ST3 (heparan sulfate 6-O-sulfotransferase 3)
- LDHA (lactate dehydrogenase A)
- CHCHD2 (coiled-coil-helix-coiled-coil-helix domain containing 2)
- ENO1 (enolase 1)
- GOLGA4 (golgin A4)
- IFIH1 (interferon induced with helicase C domain 1)
